Silenced gene: UBXN4
Species: Homo sapiens
Database: CM4AI KOLF21J CRISPRi Gene Perturbation Atlas, Harmonizome

Up-regulated genes (258):
ABCA4 ACKR1 ACVR1 ADO ADPRH ADRA1A AKAIN1 AKNAD1 ALDH7A1 ALX4 AOC1 APLNR AQP6 ARHGEF33 ARRB1 ASGR2 ASIC3 ASPA AVPR1B B3GNT7 BEX2 BNIP3L BPI BTN1A1 C10orf67
C17orf114 C19orf53 C19orf85 C2CD4D CACNA1G CACNG5 CARD9 CCDC137 CD300LG CDK17 CELA3B CES5A CHRD CHRNB2 CIDEA CISD2 CLCA4 CLEC18B CLRN1 COBL COX7A1 CPA2 CPLANE1 CPSF4L CRYGA
CSTA CX3CL1 CYP2E1 CYP4F22 DMAC2 DMBX1 DNAH8 DPYSL5 DTWD2 DUOX2 EDAR EFCAB12 EIF3K EMP1 ENO4 EPB41L4B EPB42 EPN3 ETV3L EZHIP FAM117A FAM47E FAM81B FAM90A1 FGR
FSHR GAB2 GABRR2 GATA6 GBP3 GDNF GIGYF1 GJA5 GLUD1 GNPAT GPR22 GPR75 GSTM5 H4C15 HLA-DQA1 HPS5 HPX HRG HS3ST6 IGFBP7 IKZF3 IL5RA IP6K3 ISOC1 ITGBL1
KBTBD7 KLHL33 KLHL35 KLHL6 KLK2 KNG1 KRT86 LAMP5 LANCL3 LBX2 LCTL LOC122539214 LRG1 LRRC24 LRRC74A LRRCC1 LSAMP LURAP1L LY6G6C M6PR MAS1 MEI1 MEIS1 MGP MLN
MMP24OS MORN5 MRLN MS4A15 MS4A18 MSANTD3 MT1A MYO15A NANOS3 NAP1L2 NKX3-1 NOBOX NOG NOP14 NOX1 NPIPA9 NR1H4 NUDT21 NXPH3 NXT1 OOSP3 OPA3 OR2A12 OR2T8 OR56A3
OR5H6 OTUD4 OVOL3 P2RX6 PAFAH1B3 PANO1 PASD1 PCDHAC2 PCDHGA11 PCDHGA7 PCDHGB1 PDK4 PDPN PHACTR3 PHF13 PITX2 PITX3 PLA2G4E PODNL1 PPCS PPP1R14C PPTC7 PRDM16 PRRT1B PSMD1
PTGFR RAB3IL1 RAP1GAP2 RASAL3 RASGRP3 RBM20 RBM48 RFPL3 RGL4 RNF144B ROPN1B RORC RPL18A RSPH10B2 RSPO3 RUNDC1 RXRB SCNN1D SCRT2 SHOX2 SLC1A5 SLC22A10 SLC26A4 SLC51B SLC5A7
SMIM22 SMIM28 SMIM41 SNAP47 SP100 SPACA5 SPARCL1 SPATA20 SPINT2 SPINT4 SPMIP10 SRGN SRMS STAC STING1 STX4 SUPT20HL1 SYNGR4 TACSTD2 TAL2 TAS2R46 TCP11X2 TEX11 TEX53 TF
THEM6 TMBIM1 TMEM100 TMEM115 TMEM151A TMPRSS13 TNFRSF9 TNS4 TPRA1 TRAM2 TRIM35 TRIM47 TRIM7 TRIR TRO TSHZ1 TSPAN1 TSPAN4 TTBK1 TTYH2 TXLNG UBE2T UNC5A VCX3B VGLL1
WASL WNT9B ZNF24 ZNF615 ZNF641 ZNF711 ZNF835 ZSCAN4
